# Citalopram (hydrobromide)_MIA PaCa-2

Organism: Homo sapiens
Source: Harmonizome dataset Tahoe Therapeutics Tahoe 100M Perturbation Atlas
Set type: drug perturbation
Association: gene-drug perturbation associations by differential expression of gene following drug perturbation
Measurement: gene expression by RNA-seq

Citalopram (hydrobromide) perturbation in MIA PaCa-2 cell line (Tahoe Therapeutics)

Increased expression (100):
DST, EEF2, NFAT5, CD44, RACK1, MACF1, GBE1, ERRFI1, HSP90AB1, ZDHHC14, IMMP2L, FMNL2, CAPRIN2, CADM2, HNRNPU, TNS3, DYNC1H1, DLG1, RASSF8, TP63, APP, PABPC1, HNRNPA2B1, SET, ANKRD11,
PSD3, SMG1, CANX, HLA-B, TSC22D1, ESYT2, DNAJC5, MYOF, EFNA5, HDAC9, EHBP1, TRIO, PLK2, AGAP1, RNF213, RPL37A, SEMA3A, TANC2, EPHA4, DNER, EIF2AK2, HSPA8, FTH1, SLK, TPM3,
BCAR3, RPL3, KTN1, SPAG9, BNIP3L, ERO1A, LRRFIP1, KCNMA1, SOD2, EIF4G1, TOP1, ERC1, LPP, HERC4, CSNK1A1, WNK1, B2M, TTC3, EEF1A1, MYH9, RPS12, APLP2, DPYD, ENO1, PRELID2,
ADAM10, MBNL2, AHNAK2, ZKSCAN1, EGFR, CALR, GNPDA1, TRIP12, KMT2C, AHNAK, PTK2, CSMD3, YWHAE, DOCK11, EXOC4, RUNX1, XPO1, P4HA1, USP9X, HNRNPC, OGT, VCL, YEATS2, ZC3HAV1, SF3B1

Decreased expression (100):
GAPDH, MT2A, TM4SF1, TMSB10, VIM, MT1X, SLC4A7, ACTG1, TXNRD1, EGR1, TMEM41B, LOC112694756, RPLP0, RTN4, MT1E, S100A10, KMT2E, SPRY4, PTMA, EMP1, PRDX1, GPRC5A, S100A6, HMGA1, SMC4,
EIF4A1, PHLDA1, HSP90AA1, GCLM, HSPA5, RPL5, TPT1, TNFRSF6B, CDCP1, DNTTIP1, SLC20A1, ARPC2, KHDRBS1, FOSL1, ASAP1, TNFRSF10D, RRM2, FERMT1, YBX3, SPRED2, SEMA4B, RPLP1, RPS6KA3, SLC25A36, MYL12B,
TIMP1, SLC38A2, DDX50, SGO2, LGALS1, ZEB1, NAMPT, ARL6IP1, MYL12A, BMERB1, NFE2L2, PNRC1, ANGPTL4, KIF18B, ZFR, RPS16, CCNI, S100A11, RBM25, CAPZA1, SEPTIN7, HSP90B1, EIF5B, ERCC1, H3-3B,
LHX1, RPL35, RPS24, MIS18BP1, HIF1A, CKS2, ACTR2, BHLHE40, HMOX1, HP1BP3, RPL18, USP12, RPS15, RPL34, AREG, IER3, AP2B1, ARHGAP29, RPL17-C18orf32, SEC61G, SRGN, RCAN1, RPS21, RABGEF1, UGDH
